Organism: Homo sapiens
Source: Harmonizome dataset Tahoe Therapeutics Tahoe 100M Perturbation Atlas
Set type: drug perturbation
Association: gene-drug perturbation associations by differential expression of gene following drug perturbation
Measurement: gene expression by RNA-seq

Increased expression (28):
AKAP12, TMSB10, LDHA, RPL35A, POTEF, RPS16, GAPDH, PITPNC1, HSPA5, EGFR, SMAD3, SFTPA2, MYH9, TPT1, LMO7, CALM2, ACTG1, RPL23, PTMA, PCBP2, MYO1E, CANX, RPL12, LAMB3, YBX3,
RPS6, PRKCA, NKD1

Decreased expression (23):
HSP90AA1 FN1 NDRG1 HSP90AB1 B2M ANXA2 FNDC3B HSP90B1 VIM MMAB DSCAM USP34 RPL37A HERC4 P4HA1 PABPC1 FTL EZR RPS12 ASPH ERO1A PARD3 LAMC2

Set: vincristine_NCI-H596
vincristine perturbation in NCI-H596 cell line (Tahoe Therapeutics)
